# Terutroban

Organism: Homo sapiens
Source: Enrichr library LINCS L1000 Chem Pert Consensus Sigs
Set type: genes differentially expressed after treatment with a drug or compound
Resource: https://maayanlab.cloud/sigcom-lincs/#/Download

Up-regulated or higher (247):
A2M, ACAA2, ACTC1, ACTG2, ADCY2, ADGRE5, ADGRG1, ADO, ALDH1A2, ALDH5A1, AMACR, ANK2, ANXA2, ARL4A, ASS1, ATP10B, ATP1A2, AZGP1, AZU1, BAMBI, BGN, BHLHE41, C4BPB, CA2, CADPS2,
CAMSAP2, CAPG, CAPN1, CASP10, CBFB, CCL17, CCL18, CCL4, CCN2, CCT2, CD200, CDC20, CDCA4, CDKN1B, CEACAM1, CEACAM5, CEACAM6, CEBPB, CES1, CFH, CH25H, CHI3L1, CLDN3, CLEC11A, CLIP2,
CNN1, COG7, COL5A2, COL9A2, CPT1A, CRABP1, CRIP1, CRISP3, CRYAB, CST1, CTSG, CTSO, CTSW, CXCL11, DDX21, DES, DMTF1, DPP8, DSG1, EEF1A2, EGR2, EIF1AY, EIF5A, ELOVL6, ENPEP,
EPS8L1, ERG, ETFB, FBP1, FBXL12, FERMT2, FHOD1, FLNA, FNBP1, FOSB, FTO, GAL, GAS1, GCNT3, GDF15, GIMAP4, GLDC, GLO1, GLUD1, GNAS, GOLM1, GPR171, GREM1, GSTK1, GZMA,
GZMB, HAS2, HBB, HMGB2, HNRNPA1, HNRNPA2B1, HOMER2, HPD, HSD11B1, HSPA9, ICE1, IDE, IDO1, IER2, IL13RA1, IL17RB, IL2RG, IMPA2, INTS3, ISL1, JUND, JUP, KDM5A, KDM5D, KIF5C,
KLK11, LAMA3, LAMP3, LANCL2, LCN2, LEFTY1, LGALS4, LGR5, LMCD1, LMNB1, LSM5, LTF, MACF1, MAP2K5, MATN2, MATR3, MCL1, MFAP2, MGLL, MMP12, MPPED2, MRPS35, MSN, MTHFD1, MXRA5,
MYBL1, MYH11, MYO1B, NAE1, NDRG2, NFATC3, NKG7, NME4, NMI, NOLC1, NPIPB3, NPY, NT5E, NUDT4, NUTF2, OLFM4, OXCT1, PAK1, PBX3, PDLIM3, PDZK1, PHKA1, PHLDA1, PIPOX, PLA2G4C,
PLAAT3, PLAAT4, PLAC8, PLBD1, PLK1, PLS1, PNKP, PPP1R16B, PRF1, PRKACB, PRKCA, PRKD1, PROM1, PRSS3, PSMB10, PTGER3, PUF60, RAB23, RARRES2, RBMS1, RBP1, RBP4, RCAN1, RCN1, RET,
RPS4Y1, S100A10, SATB2, SC5D, SCGB1D2, SCGB2A2, SCNN1A, SH3BGR, SH3BP5, SIM2, SLC25A15, SLC25A46, SLC4A4, SORD, SP140L, SPOUT1, SSPN, STEAP1, STON1, SULF1, SYNE2, SYNM, TARP, TCERG1, TCIM,
TMC5, TMEM176B, TMPRSS2, TNFRSF21, TNNT1, TOR1A, TPM2, TRIM2, TRPV2, TSPAN3, TSPAN8, TTC39A, TUBB2A, TWIST1, VTCN1, WFDC1, WWTR1, XBP1, ZBTB35, ZMAT3, ZNF217, ZNF423

Down-regulated or lower (245):
MT1H, CREB3, APMAP, MRPS16, SPTSSA, SFRP1, HLA-DRA, TENM1, SH3BGRL, LPAR1, FBN2, FSD1, PIGF, NNMT, SPA17, BNIP3, MBOAT7, CXCL5, CPB1, ID1, NPTX2, KRT81, TUBA4A, PLTP, CXCL8,
MAPKAPK2, CDKN3, TRAM1, PSMB8, MRPL40, TMEM45A, CA12, MT1X, FZD1, PPP3CA, ID3, ADIRF, MYLIP, TMEM14B, GPRC5A, CD44, FCGBP, FGFR3, MT1F, TFAM, SDC4, VCAM1, FN1, PRKCZ, RPA3,
PLOD2, MYT1L, MT1E, S100A8, AREG, LAMA5, IKBKE, ZNF395, CTSC, TBC1D12, P4HA1, IGF2BP3, CLEC3B, FBLN1, PABPC3, PBX1, ST3GAL5, AKR1C2, CHEK1, CNPY3, ALOX5, P4HTM, IFNGR1, TBC1D8, FOXG1,
FLOT1, TESC, CD163, LMO3, CLEC2B, STXBP6, FDX1, TIMM9, HPRT1, EXT1, DNAJB9, AQP3, LYPLA1, KCNK3, MT1G, CHGB, MAOA, TPSAB1, POLR1D, MKNK1, DACH1, WASF1, PAQR6, HES1, PLA2G4A,
GSTA1, ITPR3, GJA1, SATB1, COL4A5, ADORA2B, SLC37A4, FST, CXCL13, CCNA1, F2RL1, SLC7A7, BASP1, DNAJB2, PNOC, S100A9, HPSE, FKBP11, LDOC1, SPEN, SDC2, TIMM22, JAM3, BCL11A, RNASE1,
TIMM17B, MGAT1, PI3, HCLS1, CCL2, SERP1, C1QB, TES, OAT, S100A7, CFD, CARMIL1, CXCL2, CAMK2N1, KRT7, NXN, NLRP2, SERPINB2, ADM, GALNT14, POU2AF1, SRPX, SCAND1, EAF2, COMT,
FRMD4A, HSPA6, NAGK, PRDX4, GLIPR1, NSFL1C, CD48, SIGLEC1, DAXX, WWC3, HMGN5, LPAR2, YBX3, NRN1, CRTAC1, PLPPR4, SASH1, RNASET2, TZMP1, KDM6A, CADM1, FCGRT, NCF4, LEPROT, CD14,
PLXNC1, VAMP8, TCF4, DHRS2, EVI2A, SEMA3C, F2R, SDC1, SLC1A1, SMURF2, BAD, ATP6V1F, C3, ABCB6, ELF1, PERP, TCTA, STC1, KAT6B, FAM216A, FOLR2, PDGFC, NVL, KRT13, HILPDA,
COLEC12, IFT20, SNCAIP, BEX3, RGCC, AKR1C1, TIMP3, TCEAL9, AXL, ID2, ALDOC, PLPP3, HK2, SNAP25, RNPS1, LEF1, SH3GL3, FCGR2A, DPM3, PEG10, SHROOM2, NRGN, CD9, SLC16A4, CNIH4,
RIN2, SCD, PIEZO2, TNFRSF11B, DNAJC6, VSIG4, SLC14A1, TSPAN12, SPRED2, LY96, CSF1R, PAPSS1, UGDH, ASXL2, CTNND1, EPS8, MAGEA12, PCSK2, FAM3C, DCLK1
